Gene list: CPC001 HA1E 24H-sr 49059-10.0
Species: Homo sapiens
Database: Enrichr library LINCS L1000 Chem Pert
Set type: genes differentially expressed after treatment with a drug or compound
Resource: https://clue.io/

Up-regulated or higher (41):
- UBR7 (ubiquitin protein ligase E3 component n-recognin 7)
- C2orf68 (chromosome 2 open reading frame 68)
- ITSN1 (intersectin 1)
- AOX1 (aldehyde oxidase 1)
- ITCH (itchy E3 ubiquitin protein ligase)
- IREB2 (iron responsive element binding protein 2)
- MAB21L1 (mab-21 like 1)
- ST8SIA2 (ST8 alpha-N-acetyl-neuraminide alpha-2,8-sialyltransferase 2)
- EFR3B (EFR3 homolog B)
- GOLGB1 (golgin B1)
- TADA3 (transcriptional adaptor 3)
- ESR1 (estrogen receptor 1)
- ACTL7A (actin like 7A)
- PSG3 (pregnancy specific beta-1-glycoprotein 3)
- CTNNAL1 (catenin alpha like 1)
- CHAC1 (ChaC glutathione specific gamma-glutamylcyclotransferase 1)
- MBNL1 (muscleblind like splicing regulator 1)
- H2BC8 (H2B clustered histone 8)
- ASPN (asporin)
- C2orf72 (chromosome 2 open reading frame 72)
- DNTTIP2 (deoxynucleotidyltransferase terminal interacting protein 2)
- ANGPT2 (angiopoietin 2)
- LAMP2 (lysosome associated membrane protein 2)
- PRPF18 (pre-mRNA processing factor 18)
- EIF4B (eukaryotic translation initiation factor 4B)
- SNX11 (sorting nexin 11)
- ASMT (acetylserotonin O-methyltransferase)
- AAK1 (AP2 associated kinase 1)
- FOXD2 (forkhead box D2)
- ITFG2 (integrin alpha FG-GAP repeat containing 2)
- ALG12 (ALG12 alpha-1,6-mannosyltransferase)
- FRS2 (fibroblast growth factor receptor substrate 2)
- HRC (histidine rich calcium binding protein)
- SMARCD2 (SWI/SNF related BAF chromatin remodeling complex subunit D2)
- INTS9 (integrator complex subunit 9)
- TEX10 (testis expressed 10)
- MAPKBP1 (mitogen-activated protein kinase binding protein 1)
- ITGA2B (integrin subunit alpha 2b)
- MLNR (motilin receptor)
- AHR (aryl hydrocarbon receptor)
- BET1 (Bet1 golgi vesicular membrane trafficking protein)

Down-regulated or lower (57):
ACO2, CACNB2, TMEM109, CARHSP1, CBLB, ITGBL1, FNDC4, CCDC92, PPIG, EHD1, GRM5, CHRDL1, CCDC33, C6orf62, NOX1, DCPS, CEP135, ABCG1, CDK5RAP3, H2AX, GOLGA1, ASPH, ATRX, BTF3P11, RGS9,
ATP8A1, NTRK2, CCNF, COPZ2, BCLAF1, RADX, CSNK2A1, DCP1A, CHMP3, PPWD1, IGFBP1, B4GALT7, CASS4, CCL18, BCAT2, APC2, COCH, BEX4, CRHR1, C14orf93, CCDC40, RAB27A, ELAVL4, KLK13, PPFIBP2,
AKR1C1, DPT, UFM1, ADRB3, ADCK2, ADCY2, GNB5
